AA-98-FJ71_0.1uM
Homo sapiens, Harmonizome dataset NIBR DRUG-seq U2OS MoA Box Gene Expression Profiles

Dose=0.1uM, Anisindione, gamma carboxylation inhibitor targeting GGCX (Novartis, 2197)

Link: https://pubchem.ncbi.nlm.nih.gov/compound/2197
Set type: drug perturbation
Association: gene-drug perturbation associations by differential expression of gene following drug perturbation
Measurement: gene expression by RNA-seq

Increased expression (10):
APRT, CSNK2B, ROMO1, RPL12, NBEAL1, APOBEC3B, MRPL13, BLVRB, ANXA2, SDC4
